Organism: Homo sapiens
Source: Harmonizome dataset Tahoe Therapeutics Tahoe 100M Perturbation Atlas
Set type: drug perturbation
Association: gene-drug perturbation associations by differential expression of gene following drug perturbation
Measurement: gene expression by RNA-seq

Increased expression (100):
MT2A, TM4SF1, GAPDH, BCAR3, TXNRD1, ITGB1, WWTR1, EEF2, SERPINA3, RACK1, TNFRSF6B, MKI67, STAT1, SLC20A1, CAPN2, GPAT3, PODXL, MACF1, DNTTIP1, FTH1, ACTG1, PRRC2C, RPL23, EEF1A1, RTN4,
SPRY4, TMEM41B, HSPA8, SPRED2, SERPINB1, UPP1, SYNCRIP, AHNAK2, RPS3, EMP1, MT1E, RPL12, RPS18, EIF4H, ASAP1, SLC4A7, VEGFA, RAI1, PLEKHA4, MYH9, AREG, EGR1, SET, ZFP36L1, B4GALT5,
KRT18, UBAP2L, MT1X, SRRM2, CENPF, BHLHE40, RPS8, RPS2, PHLDB2, NECTIN2, PTPN12, KLF6, PRRC2B, RB1CC1, ERRFI1, MATR3, ACTN1, ERCC1, F2R, NAMPT, YBX3, CXCL8, EZR, MSN, MLPH,
FERMT1, ZNF160, FHL2, RPS12, RPL36, ATP2B4, CDCP1, HPCAL1, EIF3A, FOSL1, EPHA2, AMPD3, EP300, SERPINB9, NACA, ANGPTL4, BMERB1, NTSR1, PRRC2A, USP22, BARX2, PYGB, NT5E, STX1A, CUL4B

Decreased expression (100):
TP63, SEMA3A, CADM2, GBE1, DLG1, HSP90B1, NFAT5, HSPA5, EFNA5, IMMP2L, DST, DPYD, SRGAP1, SEMA3C, EPHA4, ZDHHC14, GPRC5A, CANX, TNS3, HDAC9, CSMD3, MYOF, EHBP1, TSC22D1, PSD3,
IL1RAPL1, POTEF, FNIP1, EXOC4, P4HA1, PIAS2, FMNL2, SCD, CFAP299, LRPPRC, PTK2, PGK1, HERC4, SLC38A2, TAOK1, LPP, KDM4C, TMEM123, HSP90AB1, ESYT2, SMG1, SP100, PABPC1, BIRC6, GNPDA1,
ZNF292, TTC3, TRIO, ZCCHC7, ASH1L, ADAM10, TXNIP, PRELID2, SMCHD1, CNOT1, TANC2, ENO2, GNGT1, FNDC3B, KDM3A, DDX60L, P4HB, TIMP2, GLG1, MKLN1, ANKIB1, MBD5, DNER, FAF1, HNRNPA2B1,
UBE3C, LYST, USP34, SPDYA, NUFIP2, PDIA3, COL5A2, SMURF2, PARP14, SLC39A10, NDRG1, EIF2AK2, CUX1, MAP1LC3B, MBNL2, ATXN2, NBEAL1, MLLT10, IBTK, KCNMA1, EPB41, SOD2, ZNF638, WSB1, RSF1

Gene set: Piroxicam_MIA PaCa-2
Piroxicam perturbation in MIA PaCa-2 cell line (Tahoe Therapeutics)
